Organism: Homo sapiens
Source: Harmonizome dataset Carcinogenome Chemical Perturbation Carcinogenicity Signatures
Set type: small molecule perturbation
Association: gene-small molecule perturbation associations by differential expression of gene following small molecule perturbation
Measurement: gene expression by L1000 assay

Increased expression (27):
PPARG, DYNLT3, UBQLN2, VGLL4, ST3GAL5, IKBKE, DYRK3, ABCC5, MMP1, GPER1, EPHB2, LPAR2, PFKL, CSK, SFTPB, CXCL2, CDC45, CXCR4, PPP2R5E, MYLK, LOC122526780, CEP57, MLLT11, BACE2, GSTZ1,
GATD3, TPD52L2

Decreased expression (17):
LDHD, CASP7, CCNB2, CDC20, ADI1, HERPUD1, SNX11, JMJD6, IARS2, HSD17B11, CRELD2, TRIB3, GSTT2B, MAP4K4, TM9SF3, DNAJA3, CD58

Gene set: CRCGN012_HEPG2_24H:D14
phenol 19.4 um perturbation at 24 h in HEPG2 (Carcinogenome)
